# Econazole_SW 900

Organism: Homo sapiens
Source: Harmonizome dataset Tahoe Therapeutics Tahoe 100M Perturbation Atlas
Set type: drug perturbation
Association: gene-drug perturbation associations by differential expression of gene following drug perturbation
Measurement: gene expression by RNA-seq

Econazole perturbation in SW 900 cell line (Tahoe Therapeutics)

Increased expression (100):
- PLOD2 (procollagen-lysine,2-oxoglutarate 5-dioxygenase 2)
- GBE1 (1,4-alpha-glucan branching enzyme 1)
- ITGA2 (integrin subunit alpha 2)
- AHR (aryl hydrocarbon receptor)
- TRIO (trio Rho guanine nucleotide exchange factor)
- IGFBP3 (insulin like growth factor binding protein 3)
- AFDN (afadin, adherens junction formation factor)
- SFTPA2 (surfactant protein A2)
- MRPS6 (mitochondrial ribosomal protein S6)
- DCBLD2 (discoidin, CUB and LCCL domain containing 2)
- ARRDC3 (arrestin domain containing 3)
- KCNMA1 (potassium calcium-activated channel subfamily M alpha 1)
- UBAP2L (ubiquitin associated protein 2 like)
- MXI1 (MAX interactor 1, dimerization protein)
- SLC5A3 (solute carrier family 5 member 3)
- APP (amyloid beta precursor protein)
- ERRFI1 (ERBB receptor feedback inhibitor 1)
- KCNK1 (potassium two pore domain channel subfamily K member 1)
- YWHAG (tyrosine 3-monooxygenase/tryptophan 5-monooxygenase activation protein gamma)
- RPS6KA3 (ribosomal protein S6 kinase A3)
- GRB10 (growth factor receptor bound protein 10)
- ABCA1 (ATP binding cassette subfamily A member 1)
- LPCAT1 (lysophosphatidylcholine acyltransferase 1)
- PLAUR (plasminogen activator, urokinase receptor)
- RAB8B (RAB8B, member RAS oncogene family)
- DLGAP4 (DLG associated protein 4)
- ZNF217 (zinc finger protein 217)
- PDE8A (phosphodiesterase 8A)
- NGLY1 (N-glycanase 1)
- SERINC1 (serine incorporator 1)
- CTBP2 (C-terminal binding protein 2)
- DGKD (diacylglycerol kinase delta)
- ATP13A3 (ATPase 13A3)
- ITPRID2 (ITPR interacting domain containing 2)
- PTPRF (protein tyrosine phosphatase receptor type F)
- CNIH3 (cornichon family AMPA receptor auxiliary protein 3)
- CEP95 (centrosomal protein 95)
- BIRC6 (baculoviral IAP repeat containing 6)
- CDC27 (cell division cycle 27)
- ANLN (anillin, actin binding protein)
- KDM7A (lysine demethylase 7A)
- HSPA8 (heat shock protein family A (Hsp70) member 8)
- MED15 (mediator complex subunit 15)
- HIF1A (hypoxia inducible factor 1 subunit alpha)
- NPC1 (NPC intracellular cholesterol transporter 1)
- ABHD17C (abhydrolase domain containing 17C, depalmitoylase)
- CAPN2 (calpain 2)
- RO60 (Ro60, Y RNA binding protein)
- SMOX (spermine oxidase)
- ANKIB1 (ankyrin repeat and IBR domain containing 1)
- KLF7 (KLF transcription factor 7)
- TOP2A (DNA topoisomerase II alpha)
- GPAT3 (glycerol-3-phosphate acyltransferase 3)
- LUC7L2 (LUC7 like 2, pre-mRNA splicing factor)
- BNIP3L (BCL2 interacting protein 3 like)
- IL6 (interleukin 6)
- SEMA4B (semaphorin 4B)
- ARGLU1 (arginine and glutamate rich 1)
- STK10 (serine/threonine kinase 10)
- G3BP2 (G3BP stress granule assembly factor 2)
- BTBD9 (BTB domain containing 9)
- RAB18 (RAB18, member RAS oncogene family)
- HNRNPDL (heterogeneous nuclear ribonucleoprotein D like)
- SUB1 (SUB1 regulator of transcription)
- RAB6A (RAB6A, member RAS oncogene family)
- TM4SF1 (transmembrane 4 L six family member 1)
- SUPT5H (SPT5 homolog, DSIF elongation factor subunit)
- CSNK1E (casein kinase 1 epsilon)
- SUPT3H (SPT3 homolog, SAGA and STAGA complex component)
- NT5E (5'-nucleotidase ecto)
- SLC16A6 (solute carrier family 16 member 6)
- NUP153 (nucleoporin 153)
- ZDHHC17 (zDHHC palmitoyltransferase 17)
- MKRN1 (makorin ring finger protein 1)
- RABGEF1 (RAB guanine nucleotide exchange factor 1)
- ARHGAP29 (Rho GTPase activating protein 29)
- PAFAH1B2 (platelet activating factor acetylhydrolase 1b catalytic subunit 2)
- ZNF841 (zinc finger protein 841)
- TNRC6C (trinucleotide repeat containing adaptor 6C)
- RUFY2 (RUN and FYVE domain containing 2)
- EIF4H (eukaryotic translation initiation factor 4H)
- TENT5A (terminal nucleotidyltransferase 5A)
- CLK4 (CDC like kinase 4)
- PRPF8 (pre-mRNA processing factor 8)
- TMED2 (transmembrane p24 trafficking protein 2)
- KLF6 (KLF transcription factor 6)
- CKAP5 (cytoskeleton associated protein 5)
- COPG1 (coat protein complex I subunit gamma 1)
- DDIT4 (DNA damage inducible transcript 4)
- ITPR1 (inositol 1,4,5-trisphosphate receptor type 1)
- STAM (signal transducing adaptor molecule)
- ESCO1 (establishment of sister chromatid cohesion N-acetyltransferase 1)
- ZMIZ1 (zinc finger MIZ-type containing 1)
- MLLT10 (MLLT10 histone lysine methyltransferase DOT1L cofactor)
- SDF4 (stromal cell derived factor 4)
- MMADHC (metabolism of cobalamin associated D)
- VEGFC (vascular endothelial growth factor C)
- NCOR1 (nuclear receptor corepressor 1)
- TMEM41B (transmembrane protein 41B)
- LIMCH1 (LIM and calponin homology domains 1)

Decreased expression (100):
GAPDH, MT2A, HSP90B1, FTH1, FN1, HSPA5, NRG1, TMSB10, PTMA, EXT1, CYP1B1, P4HB, NAMPT, AKAP12, ZSWIM6, FTL, HSP90AA1, EPS8, S100A6, HMGA2, LMNA, RPS6, RPS19, RPLP1, LOC112694756,
ERO1A, ABL2, LOC102724023, IFI27, RPL28, TXNIP, FKBP5, IRAK3, RPS20, ATP2B1, B2M, FOSB, PTGS2, FOS, RNF145, MT1X, RPL11, RPL35A, HIPK2, CANX, GFPT1, ASH1L, PDIA3, S100A10, TBC1D8,
ASPH, POLR2A, MBNL1, TPI1, RBPJ, VIM, TNS3, PHLDA1, NPM1, ARID4B, ARIH1, HLA-B, CRIM1, HILPDA, VCL, BIRC3, RPS24, IRS2, GLUL, ANKRD28, PFN1, RICTOR, RPL31, PABPC1, COPA,
FNDC3B, RBMS3, GOLGB1, RPS21, EGR1, UBXN4, SOD2, TANC2, RAD21, ENO2, TMEM156, LOX, ACTG1, TOP1, BSG, NRP1, SLC44A1, LDHB, RPS5, RPL19, SRRM2, ADAM9, RBM39, PLCB1, DNM1L
